Organism: Homo sapiens
Source: Enrichr library LINCS L1000 Chem Pert
Set type: genes differentially expressed after treatment with a drug or compound
Resource: https://clue.io/

Up-regulated or higher (92):
- ABR (ABR activator of RhoGEF and GTPase)
- ADAR (adenosine deaminase RNA specific)
- ADCY9 (adenylate cyclase 9)
- AHCYL2 (adenosylhomocysteinase like 2)
- ALDH18A1 (aldehyde dehydrogenase 18 family member A1)
- ALOX5AP (arachidonate 5-lipoxygenase activating protein)
- ANK1 (ankyrin 1)
- APMAP (adipocyte plasma membrane associated protein)
- ARHGAP11A (Rho GTPase activating protein 11A)
- ARHGAP33 (Rho GTPase activating protein 33)
- ARHGAP35 (Rho GTPase activating protein 35)
- ARHGEF18 (Rho/Rac guanine nucleotide exchange factor 18)
- ATG9A (autophagy related 9A)
- ATP2B1 (ATPase plasma membrane Ca2+ transporting 1)
- BACE2 (beta-secretase 2)
- BBIP1 (BBSome interacting protein 1)
- BMAL1 (basic helix-loop-helix ARNT like 1)
- BMP7 (bone morphogenetic protein 7)
- CACNA1I (calcium voltage-gated channel subunit alpha1 I)
- CACNB2 (calcium voltage-gated channel auxiliary subunit beta 2)
- CARD10 (caspase recruitment domain family member 10)
- CASP10 (caspase 10)
- CCHCR1 (coiled-coil alpha-helical rod protein 1)
- CD63 (CD63 molecule)
- CDH3 (cadherin 3)
- CHEK1 (checkpoint kinase 1)
- CHN2 (chimerin 2)
- CIB2 (calcium and integrin binding family member 2)
- CLOCK (clock circadian regulator)
- COPS7B (COP9 signalosome subunit 7B)
- COPS8 (COP9 signalosome subunit 8)
- CORT (cortistatin)
- COTL1 (coactosin like F-actin binding protein 1)
- CREB3L1 (cAMP responsive element binding protein 3 like 1)
- CREBBP (CREB binding lysine acetyltransferase)
- CYP2W1 (cytochrome P450 family 2 subfamily W member 1)
- DDX28 (DEAD-box helicase 28)
- DNAJC4 (DnaJ heat shock protein family (Hsp40) member C4)
- DSP (desmoplakin)
- DUT (deoxyuridine triphosphatase)
- EDA2R (ectodysplasin A2 receptor)
- ELK4 (ETS transcription factor ELK4)
- EN1 (engrailed homeobox 1)
- EPN2 (epsin 2)
- ETF1 (eukaryotic translation termination factor 1)
- FDFT1 (farnesyl-diphosphate farnesyltransferase 1)
- FFAR2 (free fatty acid receptor 2)
- FSHB (follicle stimulating hormone subunit beta)
- GAR1 (GAR1 ribonucleoprotein)
- GCLC (glutamate-cysteine ligase catalytic subunit)
- GRIN1 (glutamate ionotropic receptor NMDA type subunit 1)
- HDC (histidine decarboxylase)
- HIP1R (huntingtin interacting protein 1 related)
- HLA-DRA (major histocompatibility complex, class II, DR alpha)
- IGFBP1 (insulin like growth factor binding protein 1)
- KBTBD2 (kelch repeat and BTB domain containing 2)
- KCND2 (potassium voltage-gated channel subfamily D member 2)
- KDM4B (lysine demethylase 4B)
- LHCGR (luteinizing hormone/choriogonadotropin receptor)
- MRM1 (mitochondrial rRNA methyltransferase 1)
- MRPS16 (mitochondrial ribosomal protein S16)
- MTCL1 (microtubule crosslinking factor 1)
- NEU2 (neuraminidase 2)
- NPEPL1 (aminopeptidase like 1)
- NSUN6 (NOP2/Sun RNA methyltransferase 6)
- OXA1L (OXA1L mitochondrial inner membrane insertase)
- PKP3 (plakophilin 3)
- PLXNA1 (plexin A1)
- POLD4 (DNA polymerase delta 4, accessory subunit)
- POLE2 (DNA polymerase epsilon 2, accessory subunit)
- PRAF2 (PRA1 domain family member 2)
- PXMP2 (peroxisomal membrane protein 2)
- RAB4A (RAB4A, member RAS oncogene family)
- REEP4 (receptor accessory protein 4)
- RFPL2 (ret finger protein like 2)
- RGS5 (regulator of G protein signaling 5)
- RPA1 (replication protein A1)
- RPL18 (ribosomal protein L18)
- RPP38 (ribonuclease P/MRP subunit p38)
- RREB1 (ras responsive element binding protein 1)
- RTN3 (reticulon 3)
- SIKE1 (suppressor of IKBKE 1)
- SLC3A2 (solute carrier family 3 member 2)
- SOX11 (SRY-box transcription factor 11)
- STMN1 (stathmin 1)
- TBC1D1 (TBC1 domain family member 1)
- TICAM1 (TIR domain containing adaptor molecule 1)
- TMEM230 (transmembrane protein 230)
- TMEM97 (transmembrane protein 97)
- WNT7A (Wnt family member 7A)
- WSB2 (WD repeat and SOCS box containing 2)
- XPNPEP2 (X-prolyl aminopeptidase 2)

Down-regulated or lower (47):
- ANKRA2 (ankyrin repeat family A member 2)
- APEH (acylaminoacyl-peptide hydrolase)
- ASS1 (argininosuccinate synthase 1)
- ATP2B4 (ATPase plasma membrane Ca2+ transporting 4)
- BABAM2 (BRISC and BRCA1 A complex member 2)
- BHMT (betaine--homocysteine S-methyltransferase)
- BNIP3 (BCL2 interacting protein 3)
- C11orf71 (chromosome 11 open reading frame 71)
- CAT (catalase)
- CCDC92 (coiled-coil domain containing 92)
- CDK10 (cyclin dependent kinase 10)
- CEP104 (centrosomal protein 104)
- CEP57 (centrosomal protein 57)
- CEP85 (centrosomal protein 85)
- DSC3 (desmocollin 3)
- ECEL1 (endothelin converting enzyme like 1)
- EIF5B (eukaryotic translation initiation factor 5B)
- ELF5 (E74 like ETS transcription factor 5)
- FAT1 (FAT atypical cadherin 1)
- FBLN2 (fibulin 2)
- GGA2 (golgi associated, gamma adaptin ear containing, ARF binding protein 2)
- HTATSF1 (HIV-1 Tat specific factor 1)
- ITGB3 (integrin subunit beta 3)
- KAT7 (lysine acetyltransferase 7)
- KHDRBS3 (KH RNA binding domain containing, signal transduction associated 3)
- LCK (LCK proto-oncogene, Src family tyrosine kinase)
- LHX2 (LIM homeobox 2)
- LOC100507009
- LOX (lysyl oxidase)
- LOXL1 (lysyl oxidase like 1)
- MAP2K3 (mitogen-activated protein kinase kinase 3)
- MVB12B (multivesicular body subunit 12B)
- NUDT21 (nudix hydrolase 21)
- PLEKHH3 (pleckstrin homology, MyTH4 and FERM domain containing H3)
- PMP22 (peripheral myelin protein 22)
- PNLIPRP2 (pancreatic lipase related protein 2 (gene/pseudogene))
- PRCP (prolylcarboxypeptidase)
- PRY (PTPN13 like Y-linked)
- RARB (retinoic acid receptor beta)
- RC3H2 (ring finger and CCCH-type domains 2)
- STX4 (syntaxin 4)
- USP6NL (USP6 N-terminal like)
- ZNF821 (zinc finger protein 821)
- ZSCAN12 (zinc finger and SCAN domain containing 12)
- ZSCAN16 (zinc finger and SCAN domain containing 16)
- ZYX (zyxin)
- ZZEF1 (zinc finger ZZ-type and EF-hand domain containing 1)

Gene list: CPC019 A549 24H-BRD-K71599932-10.0
